N4BP2L2
Homo sapiens, CM4AI KOLF21J CRISPRi Gene Perturbation Atlas, Harmonizome

Up-regulated genes (215):
MIXL1 LRIT3 CLPX HSD11B1L ZNF70 OR2A5 RIIAD1 EFTUD2 REEP2 TBX20 ADAMTS17 GGN COCH ST18 OPRL1 NAT16 CETP HBA2 SLX1B ITGA8 MFAP4 BTC SMIM24 DRC7 DDAH2
PCDHGA2 GRIN2C TECPR1 MARCHF9 PHKB ZNF843 ADAMTS18 PCDHB10 PCDHA3 HELT PKP1 P2RX3 OASL CMTM5 ASGR2 IFT70A SLC35D3 KCNJ9 ABCG8 KLLN SBK2 CEP131 DMTN EOLA1 PHLDB1
TBCCD1 FMO3 APOL4 OR56A3 FAM186A TAF2 CALHM1 CLCNKB UPK3BL2 MAP2K3 DLK1 CDH22 SMPD1 OR2L5 MYL3 LZTS3 IRF8 AQP3 HSD17B1 SCIN COXFA4L3 POLB MYH14 TREH NFE2
LMX1B IL1A SLC25A31 ICAM4 CLEC6A GPNMB TDRD6 GSG1 CCDC25 LTBP2 FXYD5 ABCA9 CD52 SLC37A2 FCN1 FOXP3 OSR2 TCEA3 GSTT2 CSAG1 PTGS1 NUDT4 PROC TASP1 ALDH3A1
SAXO5 DRD2 ORM2 HORMAD1 TMEM88 CD300E ACSBG2 CTR9 ANXA8 B4GALNT1 APOL6 CPSF4L HNF1B FGD2 KCNN3 VWC2L AMBP CALML6 F2RL3 LNPEP GOLGA8K LITAFD NISCH AIFM3 ENTPD2
TREML2 GPR151 SLC6A18 SHISA8 C2orf42 ANKRD61 POTEE C1orf146 KRT26 LOXL4 TP53RK ASB4 KCND2 AXDND1 PSORS1C1 GSTT4 SPATA21 TMC2 DCDC2B RGS6 LHX1 OVCH2 CYP3A43 PCTP FRMPD2
ATP6V1C1 FGF6 RBM24 FAM114A1 SMIM38 ADGRG5 TCAF2 CAV2 NPR2 RLN2 ZNF468 KYNU NAGPA CLDN23 COL17A1 SLCO1C1 LENEP SYTL4 CYP2A6 CD160 SNAI2 GPR22 CYBB LCT BCL2L15
CTXND1 C9 GNG8 ZNF441 IQCJ STMN4 CATSPERT SMIM10L1 PRR3 OR2A14 LRRC10B NFAM1 MYO16 RAD51AP2 ZNF718 PCDHGA9 NPIPA8 CD177 LCNL1 ANKRD34A SHISA3 BARX1 MYBPHL CLNK KLHL33
CIMAP2 HMGCLL1 RNASE6 LONP1 TRIM7 LRRC46 MUC20 CAPN9 TBKBP1 LRRIQ3 LPO FSHR TRAM1L1 MMEL1 DDTL
